# Differentially Expressed Genes In Hippocampus Of HD Q175 Mice PMID26900923

Organism: Mus musculus
Source: Enrichr library HDSigDB Mouse 2021
Set type: gene signatures collected for Huntington's disease research
Resource: https://www.hdinhd.org/

Genes (1081):
S1pr1, Arhgap39, Calm1, Acap3, Enc1, Ube2e1, Rin1, Slc9a4, Atp6v1g2, Zap70, Foxp2, Dhx33, Sh3kbp1, Antxr2, Atp9a, Pgm5, Atp2a2, Kiz, Stra6, Slc25a23, Fgf1, Norad, Ncan, Fosb, Scn4b,
Hs3st4, Cdr2, Susd6, Thpo, Baiap2, Lpl, Epor, Tuba1a, Sorcs1, Large1, Mmp17, Mxd1, Ints4, Dnajb5, Pitpnm2, Capn5, Shisa6, Sfswap, Mknk2, R3hdm1, Snapc4, Nr4a3, Slc6a15, Sorcs3, Kcnn2,
Mettl17, Pnkd, Camk2n2, Ptpn3, Afmid, Irs4, Cables2, Per1, Nos1ap, Sema3a, Spink8, Pacsin1, Ociad2, Anln, Cbx8, Cldn14, Nrcam, Ttll11, Rspo1, Trim9, Zfand2b, Cyfip2, Shroom1, Camkk1, Homer3,
Ephx1, Glra3, Matn2, Rnf166, Epb41l4a, Tex15, Camk2d, Fabp7, Ccdc3, Arpc3, Dusp1, Nectin3, Hmgcr, Npy, Doc2b, Slitrk1, Sertad1, Hivep2, Mvd, Lyn, Pja2, Sec24d, B4galnt4, Ap1g2, Ttc19,
Plcb1, Cacna1g, Tuba4a, Trim2, Maged2, Timm22, Abr, Chrnb1, Pradc1, Dgat2l6, Ido2, Unc13b, Rsu1, Atp1a3, Chrm3, Rps6ka4, Cfap100, Rimklb, Neto1, Cnot12, Arhgdia, Wiz, Rtn4r, Slc45a3, Tmem210,
Kri1, Adgrb2, Gng12, Pnisr, Kctd4, Celf2, B3galnt2, Lta4h, Hsdl2, Trpa1, Acy3, Ccdc134, Dusp18, Dpp6, Mcm6, Fbxw7, Klhl2, Cabp7, C2cd2l, Sh3gl3, Mindy1, Stxbp6, Dclk1, Ppp6r1, Plch1,
Thbd, Acap2, Marchf8, Ppp1r9b, Cnnm1, Macrod1, Parp4, Ppfia3, Xpr1, Tacc2, Mpped1, Unc13a, Cdc25b, Ovgp1, Sostdc1, Mta2, Ppp1cb, Kctd1, Septin11, B4gat1, Mcub, Rbm28, Sh3bgrl3, Agap2, Vat1,
Fah, Cdk14, Mpv17l, Dusp5, Fbxl16, Phf20l1, Rfc5, Pcsk2, Tmc3, Kifbp, Sncaip, Fbxo3, Rflnb, Mtus2, Wdr6, Egr2, Wnt16, Arhgap12, Pdlim5, Kif5c, Klhl13, Dpy19l3, Kcnab2, Cacna1a, Cerox1,
Dbh, Mbd4, Drd5, Psat1, Slc2a9, Nsdhl, Wls, Sdf4, Gpr155, Knop1, Nptn, Chl1, Glul, Kcnf1, Msmo1, Mgll, Limd2, Parm1, Plce1, Kcnk4, Ano2, Arhgef25, Camkk2, Erf, Casr,
Pcdhgc5, Nbl1, Ncdn, Rab9b, Rasgef1a, Iyd, Myef2l, Gabra4, Prrg3, Atp2b1, Syn3, Epha7, Ldb1, Gpm6b, Clmp, Camta1, Fam13a, Ywhah, Col9a2, Prickle1, Zfpm1, Rasd2, Chrm1, Brs3, Adam19,
Rasl11a, Cnih2, Camkv, Gda, Hcn3, Onecut2, Ppp2r5c, Rnf43, Hpcal1, Fads1, Lefty1, Cracd, Sema4d, Cadm2, Akap8l, Rbm43, Mrpl33, Npas4, Prmt2, Snph, Rph3a, Npr1, Angpt1, Lzts3, Cpne7,
Olfm1, Mink1, Il27ra, Grin2c, Mapk4, Dagla, Cdkn1c, Atp8b2, Sema4a, Wsb1, Ppp3ca, Etnk2, Nphp4, Cdk18, Cygb, P2rx5, Ptk2b, Ramp3, Ap1s1, Bub3, Ier2, Tmem209, Ctnna1, Thsd4, Gfra1,
Rragb, Acot7, Dusp15, Alcam, Lmo4, Nt5dc3, Actr2, Grik3, Cd99l2, Neurod6, Adcy1, Slc9d1, Pde1c, Arrdc4, Aldh1a7, Mast3, Src, Zbtb43, Osbpl5, Gng11, Cpne6, Slc20a1, Abracl, Tmeff1, Arhgef2,
Shkbp1, Serinc5, Sccpdh, Neo1, Igfbp4, Scn3a, Ctbp2, Alox12b, Kcnip2, Agps, Iqsec2, Shank1, Nckap1, Mapk1, Syne1, Sox8, Mmp21, Gja1, Rbfox1, Sfmbt2, Prpsap1, Efnb3, Faah, Kcnab1, Timp2,
Adgrf4, Plekhb2, Plscr4, Perm1, Grem1, Cfb, Kif17, Hoxc6, Epop, Cul7, Zbtb2, Wdr41, Ssc5d, Kit, Sla, Pld3, Gadd45b, Cidea, Ctsl, Nfe2l3, Lsm11, Nat8l, Kcnc1, Prkcq, Dixdc1,
Frzb, Adam8, Necab3, Ppp1r3c, Mas1, Net1, Aldh3a2, Brinp1, Cacnb2, Gpcpd1, Mrgpre, Rhobtb2, Epha4, Thbs3, Dnajc21, Adcy2, Kctd17, Ada, Fkbp14, Odf2, Trank1, Ogn, Tmem215, Sart3, Stpg1,
Crim1, Fhl1, Adgrl1, Acsm5, Anxa7, Khnyn, Amh, Col4a1, Sec14l2, Piwil2, Grin1, Itpka, Hhip, Slc8a2, Cacna2d3, Kcnh4, Tal1, L3mbtl1, Lingo1, Prkce, Vamp1, Tmprss5, Rapgefl1, Htr7, Bcl11a,
Cd109, Dhcr24, Lgi4, Otogl, Erc2, Coq10b, Stc1, Magel2, Smad3, Sfxn5, Wnk4, Lum, Drc1, Rps6kl1, Oprd1, Mief1, Rab6b, Pls3, Klf10, Mylk3, Jph4, Evi2a, Pafah1b3, Ip6k2, Zmat5,
Naa40, Nell2, Prkcb, Sh3gl2, Kcnip4, Ier5, Sntb2, Ppp1r1b, Lrrn1, Adgrb1, Glra2, Dlg4, Rgs11, Grik5, Plagl1, Ell2, Snap25, Aak1, Sv2b, Brd9, Scn3b, Agfg2, Calm3, Sqle, Wscd2,
Mtch2, Atp1a2, Gnb4, Nifk, Phactr2, Amigo3, Slc17a7, Bsn, Iglon5, Wasl, Ryr2, Mob3c, Acvr1c, Cracdl, Gnaq, Lrrc10b, Adi1, Vwa1, Arrb2, Cdc42se2, Git1, Arpp21, Prrg1, Dab1, Pxdn,
Enpp6, Orai2, Ptpro, Pde4b, Plekhg5, Kcnc3, Orai3, Grhpr, Ucn3, Gpr19, Pcnx2, Tnxb, Trpc6, Cntnap1, Arel1, Gpc1, Mettl26, Fam219b, Grk4, Gnai2, Dclk3, Cap2, Sgpp2, Habp4, Zc3h3,
Tbce, Rnd3, Nhlh1, Met, Tyro3, Igsf1, Arpc2, Slc24a2, Zmynd8, Cebpb, Sbno1, Dmpk, Tspan5, Ptms, Myl6b, Eftud2, Ntsr1, Tmem132e, Celf5, Lrrn3, Itga11, Ap2a2, Cttn, Krt9, C2cd4a,
Tead1, Ccdc28b, St6galnac5, Calcr, Ppp1r7, Fez2, Dgkz, Hsd11b1, Jph1, Extl1, Rnf180, Abi1, Flot1, Brpf1, Ndrg2, Pcdhgb6, Cdh24, Napa, Capza2, Cited2, Efr3a, Atad2b, Ntng2, Ctnnb1, Frat2,
Hipk4, Mapk3, Gfra2, Gfod1, Fstl5, Adcy9, Plxna3, Phyhip, Cpe, Plk2, St8sia5, Htra4, Trmt2b, Slc7a14, Umodl1, Lingo3, Mcm3ap, Syt7, Rcan3, Adgrg1, Tyrp1, Spag5, Spats2l, Col16a1, Hspa14,
Gpr63, Lrrc3, Col20a1, Mb21d2, Nab2, Lsm8, Arc, Lhpp, Csnk1a1, Prkacb, Zglp1, Tgfa, Kbtbd11, Mgat5b, Atf6, Prx, Cldn12, Tmem198, Nrp2, Trhde, Senp2, Arpc4, C1ql2, Zbtb8b, Wfs1,
Sh3bp1, Pcdh11x, Cd200, Ncald, Rgs12, Tmem163, Serpinf2, Ppp1r3b, Slco3a1, Gltp, Rwdd3, Arr3, Plch2, Axl, Acsl6, Cldn22, Ddx46, Pou3f1, Bhlhe40, Rtl3, Fuz, Clstn2, Kctd15, Scn7a, Syt12,
Sec14l1, Itpr1, Zfp57, Tmsb4x, Muc6, Nsf, Dnpep, Smoc1, Ppfia2, Kalrn, Lratd2, Rimbp2, Pcdhac1, Stac2, Stim2, Tmem97, Tm6sf2, Gsn, Kcnh3, Atp1b2, Tanc1, Sall2, Tert, Dock11, Asap2,
Prkca, Rell1, Rabgap1l, Aoc2, Rasd1, Rtkn2, Slc4a4, Parp12, Nalcn, Cttnbp2, Rasl11b, Grb14, Stk26, Fam131a, Ttl, Cops7b, Scaper, Trpc7, Styk1, Zswim5, Ypel4, Mrap2, Rnd2, Prickle2, Trpv2,
Jun, Arhgef26, Sstr1, Asrgl1, Ell, Chdh, Rgs7bp, Cacnb1, Chn1, Scube1, Zcchc12, Upk1a, Htr4, Shank3, Mief2, Adgrl4, Tamalin, Gria1, Ppp1r1a, Klhl34, Efemp1, Slc25a22, Zeb2, Cdhr1, Sptssa,
Tmprss6, Rftn1, Idi1-ps1, Clec11a, Sh3bp5, Plxna1, Lrrtm2, Evc2, Igfbp2, Lypd1, Trak2, Clec9a, Cgref1, Brinp3, Htt, Gpsm1, Pofut4, Sipa1l1, Vipr1, Nyap1, Srf, Clec1a, Bmp1, Stxbp5l, Onecut1,
Olig2, Masp1, Trafd1, Cbx4, Acsl3, Racgap1, Polg, Arl15, Syt9, Adcy5, Isoc1, Ttll3, Anapc5, Tnfrsf25, Cntnap2, Robo3, Spon1, Ankrd33b, Msra, Arf3, Otof, Cpne4, Ccdc88b, Ift80, Epha5,
Samd14, Zscan2, Nod1, Scn1b, Ddn, Fmnl1, Cdk9, Tmtc4, Atp6v1b1, Flii, Cdc40, Psd, Atp1b1, Tppp, Rasgrp1, Pex5l, Abhd1, Klc2, Tnip2, Raver2, Pcdh10, Gabra5, Tcf12, Emilin2, Syt1,
Rbfox3, Meis1, Abhd6, Cd82, Adamts8, Lrrc20, Lratd1, Ahcyl1, Dnm1, Abca7, Slc30a2, Myo1h, Uba3, Nagk, Etv3, Cnksr2, Edil3, Slc25a27, Lct, Inka2, Hpn, Usp11, Slc6a8, Socs5, Cyth1,
Gdi1, Adora1, Bdnf, Slc5a6, Lonp2, Pnck, Chrd, Nr3c2, Plcz1, Dpf3, Prkcg, Inca1, Kcna1, Slc39a2, Synpo, Smarcd3, Cmpk2, Oprl1, Cacng8, Pax2, Klhl5, Serpinf1, Cyp26b1, Anks1b, Anxa11,
Baalc, Bche, Eno2, Mapk10, Rit2, Dhrs1, Prokr2, Ppp3r1, Prune2, Gabrq, Gab2, Rapgef2, Dkk3, Plekha2, Oxsr1, Cyp27a1, Camk2b, Dbp, Ripor1, Lats2, Chst1, Diras2, Acvr1, Per3, Acot1,
Srebf2, Nipal3, Carhsp1, Atp2b2, Rnpep, Pde2a, Ilk, Fdft1, Nfx1, Trib2, Galr2, Gprc5b, Abi2, Pcdh19, Kcnj9, Plk5, Fam13c, Arpc5, Galnt17, Cnih3, Pak6, Gng4, Dmtn, Folh1, Ppp4r4,
Bscl2, Camk1d, Gpc3, Camk2n1, Dock4, Dpysl5, Spred2, Abca6, Skap2, Septin3, Ppp2r2c, Cpt2, Rcn1, Adam11, Rrm2b, Gap43, Dnah5, Rad21, Wasf1, Stat6, Nrn1, Ano3, Cd151, Sort1, Apod,
Sirt2, Asb8, Olig1, Atraid, Col5a2, Wnt2, Ptcd1, Fibin, Dusp26, Serpinb8, Iqgap2, Clu, Nptx1, Prrt2, Pip4k2c, Rprm, Pcdh15, Trim37, Gabrd, Asl, Tmem200a, Btg1, Plbd2, Plpp2, Nfya,
Sema7a, Srd5a1, Kptn, Myt1, Tmie, Wnt7b, Commd7, Tekt1, Ap2b1, Zcchc24, Ece2, Gsg1l, Msh3, Ptprf, Rcvrn, Fmnl2, Igsf9b, Mical2, Ankrd13b, Gucy2f, Cpox, Adamts2, Cx3cl1, Epha6, Wipf3,
Slc10a7, Rtl8a, Gpr137c, Chgb, Gria2, P2ry4, Ntsr2, Cfap221, Plppr1, Rxrg, Tbc1d9b, Cd36, Camta2, Pla2g2f, Ptprk, Jsrp1, Cdc42ep1, Wdr90, Pcdh1, Tspan13, Pgbd5, Bcan, Cplx2, Anapc2, Marcks,
Nr1d1, Ier5l, Bambi, Dlgap1, Rdx, Rasl10a, Gabrb3, Galntl6, Tafa1, Rgs8, Plpp3, Gjb1, Slc1a2, Ldlr, Vsig2, Rad52, Cpne9, Sds, Kcnq5, Plxnc1, Ppp1r14a, Tmtc1, Tle1, Nfkbiz, Baiap3,
Galnt11, Arhgap24, Rhbdf1, Pi4ka, Ttyh1, Htr5a, Scn9a, Neurod2, Tmem121b, Cybrd1, Ubtf, Frmd6, Ablim2, Hpca, Ncs1, Sdc2, Btbd9, Ptgs2, Spint2, Bok, Them6, Numbl, Gripap1, Arl10, Spata2l,
P2rx6, Iqsec3, Scml4, Sppl3, Ppm1e, Pip5k1c, Camk2a, Arhgef17, Insig1, Lynx1, Rngtt, Kl, Igfbp5, Septin5, Klk8, Fam163b, Frmd5, Epha10, Tectb, Aig1, Fam222a, Cobll1, Gnai1, Kcns2, Rps6ka5,
Fbxo33, Cebpa, Ctxn1, Pou6f1, S100b, Hapln4

Study: PMID:26900923
